OTX2_KO_GSE27630_51_mouse_brain (fourth ventricular choroid plexus, E13)
Mus musculus (genes given as human orthologs), Harmonizome dataset GEO Signatures of Differentially Expressed Genes for Gene Perturbations

Study: GSE27630
Link: http://www.ncbi.nlm.nih.gov/geo/query/acc.cgi?acc=GSE27630
Set type: gene perturbation
Association: gene-gene associations by differential expression of gene A following perturbation of gene B
Measurement: gene expression by microarray

Increased expression (216):
ABCA3, ABITRAM, ACSM3, ACTA1, ADCK5, ADCY2, ADCY8, ADGRE1, ADM, ADM2, AGTR2, ALCAM, ALDH1A2, AMPD3, ANKZF1, ANXA3, APBB3, APOD, ARHGAP20, ASNS, ATP1A2, ATP6V1H, AZGP1, BACE1, BATF2,
BIN3, BLNK, BLOC1S6, C1QTNF3, C2CD5, C9, CALB2, CBLC, CBLN2, CCN3, CDH1, CENPO, CKLF, CLDN11, CLDN4, CLDN8, CNEP1R1, COX4I2, CP, CRISPLD1, CTHRC1, CXCL10, CXCL14, CYP26B1, CYSLTR1,
DDAH1, DDX17, DHH, DKK2, DMRTA1, DNAJC5, DPF1, DPYD, E2F6, EMC10, EPHA6, F13A1, FAM181B, FBLN7, FBXO43, FEZF1, FGF19, FJX1, FKBP5, FMOD, FRG1, FUT7, GABRP, GBP2, GBP6,
GCNT1, GDPD2, GJB2, GJB6, GOLPH3L, GOT2, GPANK1, GPR143, GPR34, GPR50, GPR68, GRIA1, GXYLT2, H1-10, H2AZ2, HHEX, HOPX, HOXC10, HSF2BP, HSPA9, IL1RAPL2, IL36B, IPO9, ITGAE, ITGBL1,
IYD, JDP2, JPH4, KCNK16, KCNK2, KLF12, KRI1, KRT14, KRT15, KRT5, L1CAM, LASP1, LRCH4, LSM14B, LY86, LYVE1, MAST3, MIPOL1, MIS12, MMP17, MPZL2, MRPL18, MRPL32, MYH3, MYL11,
MYOG, NALCN, NCBP1, NECAB1, NIPBL, NSD2, NUB1, NUCKS1, NUDCD2, NUPR1, OSR1, OTUD7A, P2RX2, PAMR1, PCP4, PDE7B, PFDN5, PIGH, PLA2G2D, PLPPR1, POU2AF1, PPFIA3, PPP4R2, PRKRA, PTCH1,
R3HDM2, RAB30, RANBP3L, RASSF10, RBM10, RCVRN, RDH13, REXO1, RFC2, RGS7BP, RHOH, RNF141, RNF19B, RNF215, RRP12, RSPO1, S100B, SAFB2, SCAMP2, SEMA3E, SERPING1, SH3BGRL3, SHOX2, SLC24A3, SLC26A8,
SLC39A6, SLITRK1, SNCG, SNED1, SNRNP25, SNX15, SPARCL1, SPOCK3, SPP1, SRPRA, SRXN1, SSTR1, STBD1, STRC, STRN4, SUFU, SULT4A1, TFDP1, TGFB3, TGFBR2, TGM4, TMEM178A, TMOD1, TMTC4, TNNC2,
TNNT1, TRMT2B, TUBA8, UFD1, USP21, VNN1, VPS39, VPS4A, WDR70, WIF1, WNT4, ZFYVE19, ZNF296, ZNF703, ZNF704, ZSWIM4

Decreased expression (257):
A2M AASS ABCA4 ABHD3 ACAD8 ACSL4 ADAMTS8 AFG3L2 AK8 AMER2 AMMECR1 ANAPC16 ANGPT1 ARHGAP15 ARSG ASB17 ASIC1 ATP11C ATP2B2 ATP2B3 ATP5MF B4GALT7 BAIAP2L1 BCL2L12 BDH1
BLOC1S2 BLOC1S4 CA14 CACNG7 CADPS2 CBX2 CCDC126 CCDC146 CCDC33 CCDC85A CCNO CDS1 CEP162 CERS4 CLEC18B CLYBL COL25A1 COL4A3 COL4A4 COL8A1 COL9A3 CRHBP CRLS1 CSGALNACT1 CSN2
CST9L CYB561D1 DAPK1 DAPL1 DDIT4L DEPDC1B DEUP1 DHDH DNAI1 DNALI1 DOCK1 DYNC1I1 E2F7 ELOVL7 EMB EPB41L4A EPC1 EPHX1 EPOR ERMN FABP4 FAM171B FAM81A FANCC FANCD2OS
FASTKD3 FBXW2 FCN1 FGF12 FOLR1 GALNT13 GALNT7 GCA GDF5 GLIS1 GNG4 GPM6A GPR27 GTPBP8 H2BW2 HCAR1 HCFC2 HFE HLA-A HSPB6 HTR2C IL33 IMPDH1 INPP5J IQCK
ITGA4 IVD IZUMO3 KCNA7 KCNE3 KCNG4 KCNV2 KLK4 KPTN LDHAL6B LOC100130301 LRRC23 LRRTM3 LYN LYRM2 MAMDC2 MAN1A2 MANSC1 MASP2 ME1 MED24 MGAT4B MIP MITF MMP10
MORN5 MOSPD1 MRAP2 MRPL11 MRPL41 MUC15 MYB MYO5B MYRIP NCBP2 NDUFA7 NDUFB3 NF1 NFKBID NFS1 NOC4L NOD1 NPEPPS NPNT NQO1 OCLN ORC1 OTOR OTUD1 OXSR1
PAX5 PCDHB1 PDC PDCD7 PDE6C PENK PEX14 PFKP PIGR PIGX PIP5K1B PLBD1 PLPBP PLPPR4 PMCH PNMA1 POLR2I POMP PON1 PPFIBP2 PRKAA2 PRKCQ PSD2 RAB20 RAD18
RBM14 RBM18 RD3 RDH5 RGL2 RGS12 RILP RLBP1 ROCK2 RPL3L RPS6KC1 SAC3D1 SAG SEMA3C SGMS2 SH3GLB2 SHISA2 SLC16A9 SLC22A24 SLC22A8 SLC24A1 SLC29A4 SLC2A12 SLC31A1 SLC4A10
SLC4A5 SLC5A6 SLC66A3 SLC6A15 SNAP91 SNRPD1 SORT1 SOSTDC1 SPAG17 SPATA18 SRSF9 STAU2 STEAP1 STOX1 SULT1C3 SURF1 SV2A SVOPL SYNJ1 SYT9 TAP1 TBC1D2 TBC1D9 TCFL5 TFEB
THAP2 TLL1 TMEM72 TMPRSS11A TMTC1 TNS4 TOM1 TRHDE TRPM3 TSPAN33 TSSC4 TSTD2 TTC39B TTC9 TUFT1 UBE2O UBE2U ULK1 UQCR11 VAT1L VLDLR VWA3B WDR17 WFIKKN2 WSB2
ZBED3 ZDHHC9 ZFP14 ZMYM3 ZMYND10 ZMYND11 ZNF277
